Set: Ext Facilitates Map4K1 Inflitrating GSE156204 1
Species: Mus musculus
Database: Enrichr library RNAseq Automatic GEO Signatures Mouse
Study: GSE156204
Set type: genes differentially expressed between conditions of a GEO RNA-seq study

Up-regulated or higher (250):
9430015G10Rik, Acaca, Adgrl1, Alms1, Ankle1, Anln, Aoc2, Arhgap11a, Arhgap19, Arhgap33, Arhgef18, Arsb, Asf1b, Aspm, Atad2, Atad5, Atic, Atm, Atp6-ps, Rad54l, Aurkb, Bard1, Baz1b, BC030867, Birc5,
Brca1, Brca2, Brip1, Bub1, Bub1b, Cad, Capn11, Card6, Casp8ap2, Cbx5, Ccna2, Ccnb1, Ccnf, Ccp110, Cdc25b, Cdc45, Cdc6, Cdca2, Cdca5, Cdca7, Cenpe, Cenpf, Cep152, Cep295, Cfap53,
Chaf1a, Cip2a, Ckap2l, Ckap5, Clspn, Cxcr3, Dcaf1, Ddx3y, Ddx46, Dgcr8, Dgkd, Cit, Hrh2, Dkc1, Dlgap5, Dna2, Dnmt1, Dtl, Dut, E2f2, E2f7, E2f8, Ehd3, Eif2s3y, Elovl6,
Emb, Entpd5, Ep400, Ercc6l, Espl1, Exo1, Fads1, Fads2, Fanca, Fancd2, Fanci, Fasn, Fgd2, Foxm1, Ftsj3, Gabpb2, Gm12250, Gm15387, Gm15725, Gm20431, Gm5884, Gnl3, Gtf3c2, Hcfc1, Heatr1,
Heg1, Hirip3, Hjurp, Hmmr, Hvcn1, Igfbp4, Ighm, Igtp, Il18rap, Incenp, Ipo9, Iqgap2, Iqgap3, Kdm5d, Kif11, Kif14, Kif15, Kif18b, Kif20a, Kif20b, Kif22, Kif23, Kif2c, Kif4, Knl1,
Kntc1, Kpna2, Kpnb1, Lig1, Lmnb1, Lrp8, Lsm2, Ly6c2, Mcm10, Mcm2, Mcm3, Mcm4, Mcm5, Mcm6, Mcm7, Mcmbp, Mcoln2, Mdc1, Mdn1, Mid1, Mki67, Mns1, Mphosph9, Msh6, Mthfd1,
Mybl2, Nasp, Nat10, Ncapd2, Ncapd3, Ncapg2, Ncaph, Ndc1, Neil3, Nolc1, Nrm, Nsd2, Nsl1, Nucleolin, Nup133, Nup188, Nup205, Nup210, Nup214, Pa2g4, Pag1, Parp1, Pask, Paxip1, Pcnt,
Pde2a, Pelp1, Pfas, Ggt1, Phf19, Pif1, Pkp4, Plk1, Pola1, Pola2, Pold1, Pold3, Pole, Polq, Ppp1ccb, Pprc1, Prc1, Prim1, Prr11, Prrc2c, Pwp2, Racgap1, Rasgrp2, Recql4, Rfwd3,
Rnf213, Rrm1, Rrm2, Rtel1, Scarb1, Scd1, Sdad1, Sla, Slc19a1, Rfc1, Smc1a, Smc2, Smc3, Smchd1, Smpd4, Snrnp200, Sorl1, Spag5, Sptbn1, Srrm2, Stil, Supt16, Suv39h1, Tacc3, Tardbp, Tcf19,
Tfdp1, Them6, Ticrr, Timeless, Top2a, Topbp1, Tpx2, Trav7-2, Trip13, Troap, Ttk, Ttf2, Ttll4, Tuba1b, Ubap2, Ube2c, Uhrf1, Utp20, Uty, Wdhd1, Wdr90, Rad51, Zfp101, Zgrf1

Down-regulated or lower (250):
Sema6d, Tnfaip3, Ifitm2, Izumo1r, Foxp3, Il5, Xcl1, Itgav, Cyp11a1, Litaf, Calcoco1, Cpd, Mcf2l, Cd55, mt-Nd6, Slc2a6, Ppp1r3b, Ddit4, Casp3, Ifng, Furin, Serpinb6b, Cdkn1a, S100a13, Tnfrsf11b,
Dusp5, Adam8, Cacnb3, Rgs16, Ccl1, Npnt, Prf1, Marcks, Gzmc, Epas1, Mgat5, Ctla2a, Osgin1, Ccl5, Trav7d-2, Cdh1, Rgs1, Avil, Traf1, Plod2, Gadd45g, Cst3, Stra6, Crem, Ahnak2,
Plxdc2, Ccl22, Coxfa4l3, Zfp36l1, Egr3, Plek, Serpinb1a, Entpd1, Ikzf2, Gzmd, Nabp1, Serpinb9, Mxd4, Cd81, Eif2ak3, Srgap3, Ell2, Ube2b, Samsn1, 2900026A02Rik, Smim3, Spp1, Prdx5, Atf3, Serpinb9b,
Nr4a3, Mindy1, Srgn, Gata3, Il10, Cd53, Egr1, Cdkn2a, Ccl4, Gem, Gpd2, Rps20, Basp1, Serpine2, Kdm5b, Cd80, Ltb4r1, Sqstm1, Csf2rb, Lxn, Trp53inp2, Fscn1, Tagap, Klrb1c, Phlda1,
Il24, Bhlhe40, Ceacam16, Ypel5, Il23a, Epcam, Ccl9, Id2, Ctla2b, Dusp2, Apol7c, Perp, Capg, Plxnd1, Lad1, Bcl2a1b, Smox, Hrc, Dusp4, Nr4a2, Penk, Tnfrsf9, Cd83, Tigit, Gzma,
Pdcd1lg2, Anxa1, Cd200, Upp1, Padi2, Agpat4, Irs2, H2-T23, Cd74, Plin2, Ttc39c, Jun, Irf5, Chst11, Il4i1, Myo1e, Lgals3, Prr13, Cdkn2b, Cd52, Nfkbia, Sh3bgrl, Errfi1, Rps16, Scn1b,
Tbc1d4, Nr4a1, Ypel3, Ecm1, Ctla4, Gm15280, Niban1, Fcer1g, S100a6, Bcl2a1d, RP24-560O24.2, Mdfic, Rpl37, S100a11, Ier3, Ctsd, Rps23, Gabarap, Pak6, Map4k1, Tnfsf4, Csf2, Btg2, Sema7a, Dmwd,
Clip2, Lilrb4a, Adamts14, Sulf2, Ifitm1, Rps13-ps2, Egr2, Il13, Irf8, Nfkb2, Patj, Klra5, Scin, Filip1, Mxd1, Ca2, Ppp2r2c, Pou2f2, Lmna, Plk2, Ccnd2, Rnf19b, Cd44, Tnfrsf18, Btg1,
Pnrc1, Rps28, Itm2c, Lilrb4b, Gzmg, Gzmf, Ube2h, Ccr7, Itgb3, Myo10, Nab2, Gsn, Trgv2, H2aj, Junb, 6430571L13Rik, Cysltr1, Klrd1, Lat2, Serpinb6a, Erdr1x, Tmsb4x, Hilpda, Nrn1, Cd82,
Rpl39, Pdcd4, Nrp1, Trgc2, Sat1, mt-Nd3, Grcc10, Asb2, Anxa3, Arhgap22, Etv5, Rps12-ps3, Gzme, Tubb6, Ccl3, Plscr1, Crtam, Havcr2, Mt3, Cd244a, Ccn3, Kit, Pdcd1, Bnip5, Rhoc
